Gene list: MAPKAPK2 knockdown 96h A375
Species: Homo sapiens
Database: Enrichr library L1000 Kinase and GPCR Perturbations
Set type: genes differentially expressed after knockdown, knockout, mutation or overexpression of the named gene
Resource: https://clue.io/

Up-regulated or higher (300):
ABCB11, ACVR1B, ADAMTS8, ADRA1A, AFG2B, AKAP1, ALG12, AQR, ARL4D, ARSA, ARSD, ASIC2, ASIC3, ATP1B4, ATP5MC1, B9D2, BLCAP, BPESC1, BTK, CACNA1S, CAPN11, CCDC82, CDKL5, CFAP410, CHRNA4,
CHRNE, CLBA1, CLIP1, CLOCK, CLPP, CMA1, COL14A1, COL4A1, CPLANE2, CREBBP, CRX, CRYGC, CSDE1, CSE1L, CSRNP3, CTSL, CYLC1, CYTH1, DAB1, DENND6B, DEPDC5, DGCR5, DHX29, DNAJB12, DPF1,
DRD3, EAPP, EBNA1BP2, EDDM3B, EEF1AKMT2, ELL2, ELP3, EPB41L4A-DT, EPHB2, FAM110D, FAM182B, FASTKD4, FBXO21, FGF17, FHL5, FOLR3, FOSL1, FRMPD4, FRS3, FSCN2, FUT9, FZD8, GAA, GIP, GIPR,
GPLD1, GPR4, GRK1, GUCY1A2, H2BC13, H4C6, HCRT, HES2, HEYL, HLA-DRB4, HNF4A, HOXD9, HSD17B10, HSF4, HTN1, HTN3, HTR3B, HTR5A, HTR6, HTR7P1, HYAL2, HYAL3, IHH, IL4, INSRR,
IRGC, IRS4, KALRN, KANK1, KCNC4, KCNIP2, KCNJ4, KCNQ4, KCNV2, KDM4C, KIAA0509, KLF17P1, KLHL18, KLRA1P, KNL1, KRT84, LAMB4, LCN1, LDHB, LGALS13, LHCGR, LHX5, LINC02249, LMTK2, LOC100130354,
LOC100130741, LOC100294145, LOC100507164, LOC284244, LOC440792, LOC57399, LOC646934, LPAR4, LRRC8E, MAGEB3, MAP2K4, MAPK1IP1L, MAPKAPK5, MARK4, MAU2, MBL1P, MED13, MED25, MED9, MEG3, MET, MGAT4C, MLL4, MORC3, MPHOSPH8,
MPPED1, MROH9, MRTFA, MS4A2, MTHFR, MTMR3, MTMR7, MTNR1A, MUL1, MYBPH, MYCBP, MYF6, MYH13, MYO7B, NAV3, NCSTN, NECTIN1, NELFA, NET1, NEU2, NEURL1, NEUROG3, NFYC, NISCH, NKIRAS2,
NMT1, NOS1, NOS2, NOX3, NR4A1, NSUN7, NUP133, OCLM, ONECUT1, OPA1, OPRM1, OR2H2, OR3A2, OTULINL, OXT, P2RX2, PAPOLB, PAPPA2, PARP1, PAX8, PCBD1, PCDHGA11, PDE10A, PDE6A, PDE6H,
PDGFB, PDHX, PDK2, PDZD7, PEF1, PFDN1, PHB1, PHF24, PHYHIP, PIK3R4, PIWIL1, PLA2G15, PLAGL2, PLOD3, PLPBP, POU3F1, POU3F3, PPP1R37, PPP1R3A, PPP2CB, PRCP, PROP1, PROS1, PSG1, PTCH2,
PTGS2, PUM2, PVR, QTRT1, R3HDM1, RAPSN, RBKS, RBMY2FP, RNF126P1, RNF170, RNF8, RORB, RPL30, RPS19, RPS24, RPS6, RPS6KA6, RSL1D1, RTF1, RUSC2, S100A6, S1PR2, SCN2B, SERPINE1, SIGLEC8,
SLC19A4P, SLC22A13, SLC26A1, SLC35B1, SLC8A1, SLITRK2, SMIM14, SMR3A, SNTG2, SNX13, SORBS1, SOX18, SP3P, SPR, SQOR, STOM, SYCP1, SYNPO2L, SYT5, TBX1, TCTN3, TEX13A, TEX264, TLL2, TMEM147,
TMEM50A, TNPO2, TOP3B, TREH, TSC22D2, TSKS, TSPAN2, TSSK1B, UBOX5, UCP3, ULK1, UNC5C, USP49, USP7, VIM, VIP, WASHC5, WRN, ZBTB7B, ZFR2, ZFTRAF1, ZNF132, ZNF250, ZNF3, ZPR1P1

Down-regulated or lower (300):
TSNAXIP1, GATD3, ECH1, KRT19P2, FOXN2, LOC100505870, C11orf24, UCP1, OSGIN2, NOCT, KSR1, RPS13, ESPN, TAAR3P, MMP27, TEX41, SKP1, VAMP5, GRM6, GJA9, LOC647070, NPY2R, PPP4R2, CCL7, BTG4,
RAD52, CFAP74, ZNF609, MINAR1, TRIM23, SBSPON, KMT2A, DNAJC4, SDHB, ABO, PKDREJ, RND2, EML3, DIAPH2-AS1, ZBTB14, NFATC4, DKFZP547G183, DNMT1, PLA2G6, ZNF276, ATP6V0B, AKR7A2, PBOV1, TAS2R7, PRMT2,
KCNA10, CAMK1G, USE1, P2RX6, CEACAM3, DDIT4, VN1R1, PCDHGB5, RPS15A, CDHR2, KDM8, CEP41, THPO, RBM12B-AS1, CCND3, CCDC102B, CT55, FBXO22, DDB2, TSSK2, XCR1, TTLL4, IFNAR2, LOC389906, RRP1B,
HSPA1L, IL12RB1, CD84, C22orf46P, CAPN5, FOXN1, THNSL1, BIRC5, TRD, PLEKHA6, SCIN, NDOR1, COPB2, MTSS2, CIAO1, OTUB1, GTF2A2, EHMT2, AMELY, THRB, FSTL4, PCDHB13, UBE2L6, PLA2G3, DYRK1A,
ETV6, ATXN8OS, KCNA3, ANKRD34C, RNF185, MAP3K10, AANAT, TAS2R4, FOXD2, PSIP1, IFNA6, LUZP2, RPLP1, DKFZP434C153, CAMSAP1, SYNGR4, FBXW10B, LAMC3, SSX7, IGHG1, GCNT4, IARS2, DTNB, TRAP1, COASY,
IER3, ZBTB40, C14orf93, NCR1, TDRD1, PCDHB12, MTAP, GNA12, FTSJ1, RPL27, LOC730227, PACC1, BLVRA, PEX16, CD6, HS3ST3B1, CRHR2, TP53I11, TFDP1, HPSE2, PRR34, OR2B2, RAP1GAP, TRHR, PAFAH1B3,
GRK4, KIR2DS2, CASP9, TESPA1, RGS6, SLC24A2, MAGOH2P, DAG1, XYLB, PPARA, KRTAP9-9, MYO19, CFL1, GDF11, GAPDH, IL17A, TMPRSS5, USP27X, SLC4A5, MYO9B, MCM3AP-AS1, PCDHB8, MAPRE2, VIPR2, LGALS8,
KIR2DL3, TRIM46, DCAF13, PHF3, TAF1C, NGLY1, RPS12, MC5R, SQSTM1, DSCR4, SLC37A1, TBX5, ODAD2, DGCR6L, PIP4K2A, ZBTB3, KIR2DL2, NEU3, MC2R, RIC3, HR44, MADCAM1, RGSL1, DRD5, KXD1,
PCNX2, GPR52, PSKH1, SCTR, FAM131B, APC, BTBD18, SPAM1, DBNDD1, IFNA17, MPZ, PCBP3, RPL32, RPSA, TCOF1, FAM76A, CTAGE1, MIP, CREBZF, GMIP, HMGB3P1, DKFZP434A062, NR0B2, SCAND2P, POFUT2,
GPR107, ARHGAP1, ARHGEF2, KCNH1, IRAK4, NPAP1, OR7C2, ALOX12P2, KIR2DS3, NUP54, SLC9A5, ERCC4, SLC25A21, KRTAP4-7, SCLY, NACA, TULP2, SOX14, ZNF221, TAF7L, ZNF154, CAT, PHEX, PLP2, BDH1,
CRYBA1, HTR1D, ADAM22, OR2S2, RUNX2, HMG20B, IL21, TTC22, ULBP1, CDKN2A-AS1, GNPDA1, ADAM18, RPS3A, TAS2R16, ARHGAP35, ABCD2, SMIM2, PCYT1B, SOX2, ITPK1, TRPV5, TMEM143, GJB4, MAP3K12, LRRC37A4P,
RRH, SIPA1, PCDHA2, SLC24A1, MRPL19, ZNF280A, RPL9, PPP1R2C, POM121L9P, FOXE3, TMCO1, LBR, TRAV8-3, B3GNT1, TDRKH, FAM120C, MCF2L-AS1, WRAP73, ADCYAP1R1, ZNF174, EPS15L1, GRIA3, POLR2G, NF1, OR2F2
